Organism: Rattus norvegicus
Source: Enrichr library DrugMatrix
Set type: genes differentially expressed in rat or human cells and tissues after a compound
Resource: https://ntp.niehs.nih.gov/drugmatrix/

Up-regulated or higher (294):
Smc5, Zfp219, Cnp, Snx5, Large1, Cisd1, Rims1, Psmb7, Cbln1, Stmn1, Bcan, Patj, Cdipt, Prps1, Gstt3, Notch2, Aqp4, Tspyl4, Ppp2r1b, Wsb2, Cnot10, Cd63, Atrnl1, Hnrnpa1, Gstm1,
Dusp3, Tmed10, Uba2, Stag1, Vdac2, Cnn3, Rps15, Osbpl9, Ctnnal1, Ndrg4, Slc12a5, Phpt1, Laptm4b, Asic3, H1f0, Ssx2ip, C17h6orf62-ps1, Serpini1, Serbp1, Anp32e, Rps6, Alcam, Med25, Hspe1, Msl2,
Atp5pb, Ppp3r1, Ahcy, Hprt1, Ccdc136, Gng3, Brox, Mtus1, Pnpla2, Slc12a2, Tpd52l1, Dync1i2, Ap1s2, Snrpel1, Sort1, Sptlc1, Npc2, Gpr88, Grin2c, RGD1564906, Bri3, Tmem14c, Rnf10, Purg, Wipf1,
Nlgn2, Arhgap21, Tprg1l, Pan3, Fam107a, Nek7, Ptpn11, Cnksr2, Itga7, Fads1, Bltp1, Timm13, Wdr13, Golga7, Clk4, Rab6a, Tmed7, Plekhb1, Hmgn3, Tsen34, Ankrd13c, Calm3, Rap1gap, Brpf1, Pitpnb,
Rnd2, Ppp1r9b, Arg2, Tle5, Nrep, Syne1, Cops6, Chkb, Ankrd10, Ankrd46, Herpud1, Rpl10, Hnrnpm, Sf3b2, Ddx42, Ndufb8, Eif5, Pon2, Slc38a2, Lsm14a, Sec22b, Slc20a1, Atp5mc2, Casq2, Zcchc7,
Nrbp2, Tmem50a, Ufsp2, Tmem59l, Cpne9, Timp4, Mxd4, Ube2v2, Fat1, Ppp1cb, Mat2b, Fbxw11, Tyrobp, Shprh, Tspan3, Ppp4r1, Copa, Zfc3h1, Sec11c, Dstn, Tmem65, Col9a2, Selenof, Tceal9, Akt1,
Tmem50b, Rbm39, LOC100125365, Tmem38a, Selenop, Wbp2, Plcg1, Mpnd, C1galt1c1, Pi4ka, Cspg5, Marchf6, Ly6h, Stk10, Rnpep, Micos10, Cryzl1, Cops4, Sephs2, Zeb1, Dlat, Csrp1, Epb41l1, Dot1l, Plekhb2,
Map3k12, Egln1, Enpp2, Ola1, Snx3, Ivns1abp, Zfp330, Btbd1, Nrsn1, Sparc, Rmnd5a, Rpl23, Rpl12, Shank3, Uhrf2, Kmt2c, Arrdc2, Tob2, S100a16, Myh9, Eif4g2, Myl3, Ergic1, Pfdn1, Atp6v1a,
Sostdc1, RGD1561181, Ctsd, Slc25a33, Synj1, Ccdc47, Inpp5a, Trappc13, Elmod1, Sptbn1, Hpcal1, Dpf1, Atp6ap2, Atp5mc3, Reln, Mrfap1, Itpa, Wdr37, Penk, Inhbe, Hnrnpk, Npm1, Rps19, Timm17a, Mrps33,
Tcp1, Atp1b1, Dennd5a, Cmpk1, Il16, Stard7, Ogt, Bcas1, Gpr37l1, Mbp, Uso1, Asb8, Shfl, Pkp4, Pmp22, Efr3a, Dzip1, Tubb4b, Mapt, Dnpep, Phb2, Syt4, Ptcd3, Vsnl1, Trim35,
Srsf11, Fez1, Klc1, Smim8, Septin4, Dab2ip, Glcci1, Snrnp27, Nedd4, Gle1, Scn1a, Cs, Scn1b, Ppfia4, Etnk1, Txnip, Cav1, Slc6a1, Sltm, L1cam, Ndrg1, Bpnt1, Apod, Paqr6, Gabbr1,
Mmd2, Git1, Ndufb11, Churc1, Rtl8a, Rdh14, Pcsk1n, Abcc1, Sesn1, Trim2, Rack1, Aldoc, Bzw1, Sulf2, Iars1, Neurod1, Use1, Lgi3, Acsl3

Down-regulated or lower (306):
Acly, Acta2, Adora1, Adra1b, Adra2b, Agrn, Akap4, Akr1a1, Alas1, Alb, Amfr, Anapc11, Ank2, Ap2m1, Apoa1, Apoe, Araf, Arf5, Arhgap44, Arid2, Arl8a, Arl8b, Arpc1a, Asic2, Atg4b,
Atp13a2, Atp1a3, Atp2b1, Atp5f1a, Atp5f1c, Atp5f1d, Atp5mc1, Atp5mf, Atp6v0b, Atp6v0e2, Atp6v1c1, Atp6v1f, Atp7b, Bach1, Bag6, Baiap2, Banf1, Bap1, Bex3, Bsg, Bsn, C20h6orf136, Cabp1, Cacnb3, Calm2,
Camk2a, Camk2g, Camk2n1, Ccdc174, Ccng1, Ccr5, Cdc42, Cfl1, Chd3, Chrna1, Chst10, Chst2, Cic, Clcn1, Cldn11, Cldnd1, Clta, Clu, Coa5, Cops9, Coro1b, Cox18, Cox7a2l, Cox7b, Cplx2,
Crym, Csde1, Ctxn1, Cxcl12, Dalrd3, Dcun1d5, Ddi2, Ddn, Ddx6, Dgcr6, Dlgap4, Dpcd, Dusp2, Dynll1, Dzip3, Eif3a, Eif3g, Eif3h, Elfn2, Enc1, Etv5, Ewsr1, Faap24, Fabp1, Fabp2,
Fabp7, Faim2, Fam120a, Ar, Fem1b, Fmnl1, Foxa3, Fth1, Fyttd1, Galnt16, Gap43, Gatad2b, Gda, Ghdc, Glod5, Glrx3, Glul, Gnb1, Gpc1, Gpm6a, Gpr85, Gria2, Grm3, Gstp1, Guk1,
Habp4, Hal, Hand1, Hmga2, Hmgb1, Hpca, Hrh3, Hsbp1, Hspa5, Hspa8, Ibsp, Id2, Id3, Ing4, Itm2c, Kcna2, Kcnb1, Khk, Kif21a, Kifbp, Kmt2b, Lamtor2, Ldha, Ldhal1, Lin7b,
Lrrc7, Luc7l2, Lzts1, Map1b, Map2k1, Map2k5, Marcksl1, Mdh2, Meg3, Mif, Mtpn, Nap1l1, Ncdn, Ndfip1, Ndufa3, Ndufs2, Ndufs6, Ndufv2, Negr1, Nell2, Nipsnap1, Nme1, Nnat, Nop10, Nptn,
Nptxr, Nsf, Nsmf, Nudt3, Olig1, Os9, Pabir1, Pak1, Pcsk7, Pcyt1a, Pecr, Pex2, Pfdn2, Pgbd5, Phldb1, Pkig, Pklr, Plpp3, PMF31, Pmvk, Pnck, Popdc2, Ppp1ca, Ppp1r18, Ppp1r1b,
Ppp1r21, Ppp2cb, Ppp3ca, Prkar1a, Prkcz, Prph, Prpsap2, Prrt1, Psma6, Psmb4, Psmc5, Psmd3, Psmd6, Ptgds, Pth2r, Plp1, Ptn, Pts, Qki, Rab24, Rab26, Rab3a, Rab6b, Ran, Rasl10b,
Rexo2, RGD1565157, Rpl29, Rpl32, Rpl35a, Rpl39, Rpl6, Rps10, Rps17, Rps3a, Rps7-ps20, Rps8, Rraga, Rrp7a, Rtn4, S100b, Sae1, Scd2, Scg5, Scoc, Sert1, Sgcb, Sgta, Sh3bgrl3, Slc17a7,
Slc25a4, Slc6a18, Slc7a9, Smad5, Smap2, Smim48, Sncb, Snw1, Spetex2gl1, Spns1, Spop, Sptbn2, Src, Srsf5, Sst, Stau2, Stmn2, Sult2a2, Sv2b, Swi5, Syt5, Tacr1, Tcf4, Tgoln2, Thpol1,
Thra, Tmcc2, Tmem222, Tnfsf12, Tollip, Tomm20, Tpsb2, Trappc2, Tsc2, Tsc22d1, Ttc7b, Ttyh1, Ttyh3, Tuba1b, Tubb2a, Tusc3, Tyro3, Uchl1, Unc5a, Uqcc2, Uqcrh, Vipr1, Vps29, Vps4a, Vps51,
Ybx1, Ypel3, Ywhae, Ywhag, Ywhah, Zmat2

Gene list: Theophylline-225 mg/kg in Water-Rat-Brain-5d
